# Kp Kpi Isolated Adenocarcinoma GSE131993 1

Organism: Mus musculus
Source: Enrichr library RNAseq Automatic GEO Signatures Mouse
Set type: genes differentially expressed between conditions of a GEO RNA-seq study

Up-regulated or higher (249):
Ifi205, Rnf19b, Ankrd1, Zfhx4, Pxdc1, Anxa5, Osgin1, Gm21596, Tcf4, Satb1, Ubash3b, Dagla, Spp1, Gramd1a, Zfp677, Ramp3, Gm29793, Klf2, Pcdh17, Srgap3, Specc1, Amigo2, Itga5, Col4a4, Fer1l6,
Trim54, Gcnt2, Akt3, Lnx1, Fblim1, BC002163, Tnfaip3, Csf2, Tgfbr1, Cald1, Sprr1a, Atf6, Ptpn22, Cldn6, Ifi209, Pvr, Agfg2, Padi2, Pcdh9, Plscr2, Dgkk, Trps1, Rims2, Fat2, Ctxn1,
Kcnu1, Gc, Frmd5, Gm2004, Gabre, Rela, Ackr3, Irf4, Arhgef7, Lgr6, Map7d1, 1700030C10Rik, Cdh6, Sox2, Schip1, Gsto1, Gm16867, Anks6, Gm26992, Krtap4-22, Ccn1, Ptgs2, Il1a, Eea1, Ppp1r3d,
Angpt2, Dusp5, Irx2, Smarca1, Chka, Lifr, Plcg2, Rgs16, Zfand4, Ighmbp2, Ahnak2, Prmt2ip, Gm8276, Thsd1, Sema6d, Mme, Spsb1, 1110002E22Rik, Tnk2, Traf1, Fbxo17, Nbl1, Twist1, A530016L24Rik, Creb5,
Gm8116, Pak3, Smtn, Lgals1, P2ry12, LHFP, Nudt11, Scin, Cav1, Rtn4, Apbb2, Msn, Ripor2, Ank1, Syt17, Dll4, Sack1f, Gspt2, Acan, Aifm3, Capn2, Bbs12, Adamtsl4, Ppp2r2c, Nudt10,
Foxg1, 1700025G04Rik, Tsc22d3, Itgav, Dcbld2, Morn4, Gadd45b, Bmp6, Dcaf8l, Entrep2, Shisa4, Ell2, Ankrd50, B4galnt3, Dnah14, Antxr2, Myh10, Klf6, Nyap1, Fam107b, Dmtn, Gm8494, Lepr, Gpr176, Rpl34-ps1,
Klra6, Hectd2, Col8a1, Rbpms2, Arhgef18, Tdrkh, Eya4, Fosb, Plaur, Pitpnm3, Gm28503, Upp1, Itga3, Pyroxd2, Tmem74, Bcl2l15, Ltbp3, Prkch, Dock8, Rnd1, Flot2, Tmprss11e, Pdzrn4, Sh3d19, Basp1,
Plin2, Ddah1, Mxra8, Plau, Gm9726, Ccbe1, Rassf8, Tspyl5, Ecm1, Erdr1x, Ar, Capza1-ps1, Hbegf, Rarb, Calcb, Nt5c2, Ppp1r13l, Gpr87, Tmem47, Rassf5, Pde3b, Kcnk5, Cldn1, Csdc2, Erc2,
Inhba, Tbl1xr1, Zfpm2, Col5a1, C130073F10Rik, Pde4b, Plxna4, Eda, Pgf, Phtf2, Tinagl1, Myof, Cdkn1c, Rtl5, Ifi211, Padi1, Siglec15, Armcx3, Cflar, Gm14188, Cpq, Sfmbt2, Ehd1, Cyp2r1, Artn,
Chic1, Abtb2, Doc2b, Adamts1, Col4a3, Unc13c, Slco4a1, Ccdc186, Fat4, Fcho1, Litaf, Dse, Plk2, Hdac1-ps, Dbn1, Tpm2, Klra4, Ifi204, Epha2, Flt3, Rap2b, Medag, Arf2, Gm10182

Down-regulated or lower (250):
1700020L24Rik, 2810459M11Rik, Acaa2, Acad8, Acnat1, Acot1, Acot11, Acss1, Adgrl3, Alad, Aldh5a1, Alyref2, Ang, Anks4b, Anxa4, Aqp11, Arhgap42, Ascl2, Asph, Atg4d, Atp9a, Axin2, B4galt4, B4galt5, Bag1,
BC017158, BC021891, Bcl11b, Bkgd, Bnipl, Bok, Bpifa5, Bpifb1, Bpifb5, C1qtnf6, Ccdc141, Cd244a, Cd38, Cdca7, Cdh5, Cdhr2, Cemip, Cep85, Cers6, Cfi, Chchd10, Chd9, Chdh, Chpt1, Cited4,
Ckb, Ckmt1, Cldn2, Cldn8, Clec2m, Cnbd2, Col14a1, Cpxm2, Cracr2b, Creb3l1, Crip2, Crlf1, Ctnnd2, Cxcl1, D630003M21Rik, Dcps, Ddx3y, Degs2, Dennd5b, Dhcr7, Dhrs7, Dmkn, Dnah7b, Dnajc22, Ecscr,
Eddm13, Egln3, Ehf, Eif2s3y, Enpp2, Epas1, Ephb2, Eps8l3, Ern2, Faim2, Fam111a, Fam222a, Fbp2, Fem1c, Fer1l4, Ffar2, Fgfr3, Flt1, Fstl4, G6pc3, Gabrp, Galnt9, Gkn3, Gm15459, GM28046,
Gm5815, Gm6884, Gpr55, Gprc5c, Gpx2, Grhl3, Gstm1, Gstm7, Gstt2, H2-Q2, Hcn2, Hdac1, Hid1, Hnf4a, Homer2, Hpse, Hr, Hsd17b8, Hspb8, Hunk, Ifitm1, Ifitm2, Ihh, Il33, Ildr1,
Iqgap2, Irx1, Irx3, Irx3os, Jakmip1, Kdm5d, Khdc1c, Kif12, Kif26b, Kpna2, Krt79, Ldlrad3, Lemd1, Letmd1, Lgals12, Lgals4, Lgr5, Tbx1, Lmcd1, Lpcat3, Lta, Map3k1, Mctp2, Mical1, Mmp28,
Mpc1, Mtus1, Nadk2, Napepld, Ndufa12-ps, Nebl, Nlrp10, Nlrp6, Nol4l, Nostrin, Notum, Noxo1, Nptx2, Oat, Padi4, Paqr4, Parm1, Pax2, Pccb, Pde2a, Pgap6, Pgghg, Pglyrp1, Phlda3, Phospho1,
Plaat3, Ppfibp2, Ppme1, Ppp1r3b, Ppp1r3c, Ppp1r3e, Prdm16, Prex2, Prtg, Psd4, Ptms, Ptprm, Ptprr, Retsat, Rflna, Rnase1, Rnase4, Rnf128, Rnf26rt, Rnf43, Rp1, Samd5, Sec16b, Sema3b, Serpinb11,
Serpinh1, Slc17a9, Slc18a1, Slc25a10, Slc25a13, Slc35c1, Slc49a4, Slc7a9, Slco4c1, Smox, Sox17, Sox21, Sox9, Spdef, Ssbp3, St3gal4, Stard5, Sting1, Stk39, Stox2, Stra6, Stt3a, Sulf2, Syngr1, Tbx3,
Tc2n, Tcf7, Tenm4, Tgfb3, Tirap, Tlcd4, Tlnrd1, Tmprss4, Tnfrsf19, Lcp1, Trf, Trim62, Trpv4, Tspan12, Ttll5, Ttyh2, Ucp2, Ugt2b34, Uty, Vgll4, Vil1, Vps26b, Wdr11, Xbp1, Zcchc3

Study: GSE131993
